# E2F1 KD MOUSE GSE24594 CREEDSID GENE 473 DOWN

Organism: Mus musculus (genes given as human orthologs)
Source: ChEA3 benchmark signatures
Content: genes that go down after a single transcription factor is knocked out, knocked down or overexpressed (GEO study)

Genes (321):
HNRNPF, ACLY, XIST, CTSC, SFTPD, BASP1, HSPA5, SNRPD2, PIGQ, PBK, RBP1, CAV1, DAZAP2, VPS4B, EBP, POLR2K, CDC123, NHSL1, CYCS, EPCAM, ACO2, S100A9, BHLHE40, HK2, COX7A2,
PGD, PCBP1, EEF1G, ATP6V1C2, SPP1, CSTB, AGRN, ORM1, DBI, SUCLG2, HACD3, NEAT1, SERINC3, ARL6IP5, S100A8, CEBPB, PIGR, G0S2, FAM162A, SOD2, RPS15A, KCTD12, S100A11, COX7A2L, HNRNPU,
XPOT, CTSL, TANK, VIM, PDIA3, SNRNP27, PFDN2, CD9, TGM2, GPHRB, KRT7, LPL, RPS3, SMC2, ETFRF1, WFDC12, HP, TMEM176B, BTG1, MAPRE1, CSN1S2BP, CAPG, GPX4, SNRPB, HSD17B12,
HIBADH, S100A10, CFD, HSPA1B, NUPR1, MGST1, MTAP, CTSD, BAG1, SNU13, GGT1, PSMA2, UQCRFS1, OPRPN, CD68, CRIP1, MKI67, PPP4R2, SUMO2, RPL31, IRX3, ZC3H15, ATP6V1G1, BNIP3, IL36G,
NDUFA8, NDUFA2, H3-3B, CEACAM1, H2AX, MTM1, RAB18, CLPTM1L, COXFA4, EMG1, KPNA2, SET, MMP13, CREG1, MFGE8, UBE2F, MRPL12, KRT8, LCN2, CD14, NDUFA9, COL18A1, SRGN, TIMCC, ABHD5,
RBM3, CD81, NOP10, GAPDH, GPS1, BID, CTSA, FKBP1A, PGK1, MYC, LTF, KRT6B, ACSL1, RPS5, ABCG2, TTPA, ASS1, SERPING1, PSMB7, TCF19, CLCA2, DAP, TMEM165, ADAM9, CD36,
CTSZ, CST3, SNRPG, HEXB, CTPS1, ELF5, RAB7A, RPA3, KLK6, HSP90B1, KLK7, RNF149, PGAM1, BSG, JUND, RPN1, KRT6A, PERP, C4B, PFKL, DUSP6, GPX1, NACA, CSN3, VAMP8,
SNORD47, OXCT1, CUL1, ACTR2, CAV2, C3, XDH, SERBP1, EIF4B, ACADM, FTH1, MAD2L1, PSME2, SLC28A3, NOP56, KDM3A, CTNNB1, PMEPA1, ATP5F1C, TSPO, TMEM176A, GLUL, ATP6V1A, CTSS, ATP6V1F,
MUC15, LRG1, CYTIP, IFITM3, MPC1, UQCRH, PYGB, IGFBP4, AUP1, MTPN, NDUFS2, JAGN1, PKM, H3-3A, CST6, ARL5A, GLDC, ERAS, GSTP1, MIF, RACK1, KRAS, DCXR, LGALS3, EIF3K,
PIP, MMP12, ACP5, PTCD3, FASN, SPARCL1, U2AF1, GLYCAM1, GSTA4, LALBA, ATP6AP2, LDHB, ANXA2, PLEKHB1, TFRC, TCP1, ERH, RAB1A, TRIB3, DDX17, ECM1, ATP11A, MBNL1, NDUFA5, ALDOA,
DYNLL1, SHISA5, EMP1, TALDO1, ANXA4, CSDE1, C12orf57, EEF1E1, MUCL1, SULF2, PSAT1, LILRB4, EGR1, RBCK1, NDUFA6, NFS1, VDAC2, RNF145, CYBA, SDCBP, ATP1B3, SDC1, PYGL, AKT1, S100A6,
CAPZA1, MCTS1, FAM3C, LDHA, FABP3, CLINT1, CPE, SIVA1, IDH3B, ISG20, CLU, EMC3, GTF3A, HEBP1, KRT19, SKAP2, DSTN, CYC1, UBXN2A, M6PR, RBM39, ASNS, CP, UBE2E1, KLK1,
CD24, RPS15, ARPC2, PLA2G7, CTSB, HNRNPL, SRP14, TPI1, GPNMB, SFRP2, NFE2L2, ZRANB2, TKT, CLDN7, YBX3, SLC50A1, DHX15, TMSB10, ATP5F1A, SNX5, MDH1
